Set: SA-1459008
Species: Homo sapiens
Database: Enrichr library LINCS L1000 Chem Pert Consensus Sigs
Set type: genes differentially expressed after treatment with a drug or compound
Resource: https://maayanlab.cloud/sigcom-lincs/#/Download

Up-regulated or higher (245):
ADD3, ADORA2B, ALCAM, ALDH3B2, ALG6, AMDHD2, ANGPT2, ANXA1, AP2M1, APOD, AQP3, ARHGEF3, ASNS, ATF4, B4GALT3, BAALC, BCAT1, BCL11A, BHLHE41, BIK, BTBD2, BTG1, CA10, CA2, CALB1,
CALB2, CALML5, CAV2, CD1E, CD200, CD58, CDC6, CDKN2A, CHAC1, CHEK1, CHI3L1, CHN1, CHST1, CHST11, CIAO3, CNN3, CNPY3, CP, CRYBG1, CST6, CSTA, CTTN, CX3CL1, CX3CR1, DBI,
DCK, DEDD, DEPTOR, DKK1, DSP, EFHD1, EFR3A, EHD3, EIF2AK1, EPCAM, EYA2, FABP7, FAM234B, FDPS, FGFR2, FOXN3, FXYD5, FZD6, GABRP, GAD1, GALC, GANAB, GAP43, GFAP, GJA1,
GNAS, GOLPH3, GPM6A, GPRC5B, GRB7, GRIA2, GYPC, HAS2, HAUS6, HEATR1, HLA-B, HLA-DQB2, HMGN3, HOXB7, HOXC10, HOXC6, HPGD, ICAM1, IDH1, IER2, IER5, IFNAR1, IGF2BP3, INHBB, ITGA4,
KAT7, KCNK3, KLHDC2, KLHDC3, KLHL7, KRT13, KRT14, KRT15, KRT19, KRT23, KRT5, KRT6A, KRT7, KRT81, LY6D, LY75, LYPD3, MAGEA3, MAGEA6, MAGEB2, MAP4K4, MARCKSL1, MED24, MEF2C, MGST3,
MLPH, MMP7, MPPED2, MREG, MRPS2, MSLN, MSMO1, MT1X, MYOF, NAV3, NDRG4, NEDD9, NLRP2, NMU, NOTCH3, NPTX2, NR1H2, NT5DC2, NTRK2, NTS, NUCB1, OLFML3, OPN3, OS9, PAK1,
PAK4, PAPSS2, PDE4B, PDGFRA, PDP1, PDZK1IP1, PEA15, PERP, PIEZO1, PIK3CA, PIP, PLAAT1, PLAAT3, PLCB1, PLPP2, PLXNA1, PODXL, PPOX, PRAME, PRKCA, PSAT1, PSMD2, PSPH, PTN, PTPRE,
PTPRZ1, RAB25, RADX, RCAN1, REEP5, RGCC, RGS13, RGS4, RPA3, RUBCNL, S100A10, S100A2, S100A6, S100A7, SCD, SCGB1D2, SCGB2A2, SCN3A, SDC1, SERINC5, SERPINA5, SERPINB4, SH3YL1, SHCBP1, SLC1A3,
SLC25A1, SLC30A1, SLC38A2, SNAP25, SP140L, SPINT2, SPOP, SPRED2, SRD5A1, SSBP3, ST6GALNAC5, SUSD4, SYBU, SYT1, TACSTD2, TAGLN2, TAPBP, TFAP2C, TFRC, THY1, TKTL1, TM9SF3, TMA16, TMEM259, TNFSF10,
TP63, TPM4, TRIB2, TRIM29, UBA1, UBE3B, UBE3C, UCP2, UFC1, USP21, USP46, VEGFA, VLDLR, VSNL1, VTCN1, WWC1, XYLT1, YPEL5, ZFP36L2, ZNF468

Down-regulated or lower (247):
ABAT, ABCA8, ABCB1, ABCC4, ABCD3, ACAA2, ACVR1, ADAM9, ADAMDEC1, ADCY9, ADGRA3, ADH1B, ADIRF, AGR2, AIF1, AMBP, ARHGAP6, ARHGEF10, ARPP19, ASPA, ATP1A2, ATP8A1, BASP1, BEX3, BIN1,
BMP2, BST2, C1QA, C1QB, C1QTNF3, C5, CACNA2D2, CADM1, CAPN6, CAVIN2, CCNB2, CD22, CD320, CD69, CD93, CDC20, CELF2, CES1, CETN3, CFB, CGA, CKM, CKS2, CLIC4, COBLL1,
COL4A5, COX7A1, CPA3, CPS1, CRLF1, CSNK1E, CSRP1, CTSC, CTSL, CUX1, CUX2, CXCL13, CXCL14, DAPK1, DDX3Y, DES, DESI1, DHRS2, DLC1, DMXL2, DRAM1, DYNLT1, EIF1AY, EIF4E2, EIF5B,
ENO3, ESF1, FAM171A1, FBN2, FGF13, FGL1, FHL1, FLRT3, FN1, FOLR2, FOXF1, FRMD4B, FSTL1, FUCA1, GAPDH, GAS7, GATA2, GBP2, GNAL, GNG11, GPX2, GPX3, GYG1, GZMK, HBB,
HIGD1A, HSPB8, IGF1, JAM3, JPT1, KANK2, KDM5D, KIAA0753, KIF5B, KLHL41, KLK3, LCN2, LDB3, LGR5, LIMCH1, LRRC17, LST1, LUZP1, LYN, LYZ, MAF, MAFB, MB, MBP, MCAM,
MEOX1, MFAP4, MITF, MMP9, MN1, MSRB2, MYL1, MYLK, MYOT, NAA15, NBL1, NCAM1, NCF4, NFIB, NKG7, NPY, NUP58, ODC1, OLFM4, OSBPL1A, PCK1, PCLAF, PCNA, PCP4, PDE4D,
PDE9A, PDZRN3, PEG10, PEG3, PGC, PHACTR2, PKM, PLA1A, PLA2G15, PLA2G2A, PLBD1, PLN, PLPP1, PLS3, POGLUT2, POLR2L, POU2AF1, PPP1R13B, PPP1R3C, PSCA, PTK2, PTP4A1, PTPRN2, PXDN, PXMP2,
QKI, RAB20, RAB40B, RANBP1, RARRES2, RBP4, RCAN2, REG1A, REG3A, RELN, RGS5, RHOBTB1, RIN2, RNASE1, RNF167, RPS4Y1, RYBP, S100A12, S100P, SACS, SAMSN1, SCUBE2, SDC2, SELENOP, SERPINB2,
SETBP1, SF3B5, SFTPA2, SFTPB, SLC16A1, SLC75A1, SMPDL3A, SNX7, SORBS1, SPARC, SPART, SPOCK1, SPON1, SST, ST6GALNAC2, STAB1, STK26, STK39, TARP, TFF1, TGFBR3, THBS1, THBS4, TNFAIP6, TNIP1,
TNNC2, TNNI1, TNNI2, TPD52L2, TSPAN1, TSPAN4, TSPAN8, TSPYL5, TTN, TUBA4A, TULP3, TYMS, TYROBP, UBQLN2, VWF, WSB1, WTAP, ZBTB20, ZCCHC24, ZFYVE16, ZNF91, ZSCAN18
